# Identify Common Targets Gsk3 GSE84302 1

Organism: Mus musculus
Source: Enrichr library RNAseq Automatic GEO Signatures Mouse
Set type: genes differentially expressed between conditions of a GEO RNA-seq study

Up-regulated or higher (250):
4930518I15Rik A2m Abca4 Ace Actr2 Adgrv1 Ak8 Akap13 Aldh1a3 Aldh3b3 Angptl2 Aqp1 Arhgef26 Arrdc4 Atp11c Atp7a Axdnd1 Azgp1 B430218F22Rik BC067074 Brwd3 C030005K15Rik Ca12 Cab39l Cacna2d4
Calml4 Ccdc25 Ccdc6 Ccnd2 Cd3d Cd4 Cd63 Cdh3 Cdr2 Cfap206 Cgnl1 Chrna5 Cldn1 Cldn2 Clic3 Clic6 Cltrn Cnga3 Col4a4 Col8a1 Col8a2 Col9a3 Coq8b Cpeb1 Csf2ra
Defb11 Dmp1 Dmrt3 Drc7 Dusp6 Dynlrb2 Ecrg4 Ehf Lbp Elovl7 Eno1b Enpp2 Epcip Epn3 Epyc Esrrb F2rl2 F5 Fam114a1 Fam169b Fanci Fap Fgf11 Fhip2b Folr1
Foxj3 Fras1 Frem1 Fzd4 G530012D18Rik Gal3st2b Galnt12 Galnt3 Ggh Glb1l Gm10163 Gm12584 Gm13416 Gm14391 Gm14411 Gm15443 GM17374 Gm20689 Gm28661 Gm34583 Gm44041 Gm4734 Gm5898 Gm7329 Gm7336
Gm7729 Gm8242 Gm9821 Gm9830 Gpr161 Gpr18 Gpr87 Gpx8 Gstt3 Gxylt1 Hepacam2 Hes1 Hes2 Hnrnpll Hspbap1 Htr2b Htr2c Ifi27 Igfbp2 Igfn1 Ikbip Iqgap1 Itgb6 Itpripl1 Kcne2
Kcnj13 Kif27 Kl Krt18 Krt8 Lamb1 Maf Mdfic Mfrp Mlf1 Mmadhc Mmd Mmel1 Mpeg1 Msx1 Mtrnr2l7 Myo5c Myof Nectin3 Nid2 Nmrk1 Npr3 Nqo1 Nr2f2 Ntf5
Oca2 Or51a8 Or52a24 Mia Otx2 Pasd1 Pcdh12 Pcdha3 Pcolce2 Pde11a Pdpn Pik3r5 Pitpnb Pkp2 Pla2g5 Plce1 Plp2rt Plscr2 Pon1 Pon3 Ppp1ccb Ppp1r1b Ppp1r3b Prlr Prop1
Prr32 Prss55 Ptges3-ps Rab11fip1 Rbm47 Rchy1 Rcor1 Rdh5 Rgs9bp RP23-114A6.7 RP23-220F20.2 RP24-96N12.4 Rpl27rt Runx3 S100a3 Samd7 Sec61a2 Serinc2 Serpinb1b Sgk1 Sgms1 Sgms2 Sh3rf2 Slc16a12 Slc16a6
Slc28a3 Slc2a12 Slc31a1 Slc37a2 Slc4a5 Slco1a5 Slco1c1 Slit2 Sntb2 Sostdc1 Spaca6 Sptlc3 St6galnac2 Steap1 Steap2 Stim2 Sulf1 Sult1c2 Tax1bp3 Tc2n Tead1 Tent2-ps1 Tent5a Tent5c Tgfb2
Tgfbi Tgfbr3 Tigit Tlr7 Tmem215 Tnfaip3 Tnfrsf26 Tor3a Traip Trpm3 Trpv4 Ttll4 Ttr Ube2e2 Ugdh Vcam1 Vegfd Vgll3 Wdr72 Wdr86 Wdsub1 Wfdc2 Wfikkn2 Yap1 Zfp189

Down-regulated or lower (250):
2610042L04Rik 4933417G07Rik Acsbg1 Adcy8 Agt Akap12 Aldh1a2 Alox5ap Amd-ps3 Angptl6 Antkmt Apba3 Apela Aplp1 Asap1 Ass1 Astn2 Atp1a2 Atp2b4 B3gat3 Bbln Bfsp1 Brinp3 Brms1 C1qb
C1qc C1ql2 Camk2d Camk2g Casp1 Cbln1 Cbln4 Ccdc107 Cckbr Cdh18 Cdh20 Cdk2ap1 Cenpv Chsy3 Ckb Cmtm5 Cobl Col16a1 Cplx3 Cpt1c Csrp1 Ctrc Cxcl14 Ddt Cit
Doc2a Dsc3 Dynlt1b Egfl7 Elmo1 Elp5 Emc10 Fat3 Fbll1 Fhod3 Fkbp4 Flywch1 Flywch2 Ftl1 Fxyd3 Gaa Gal3st1 Galk1 Gamt Gfap Gfra2 Galt Gjb1 Glcci1 GM10719
Gm14288 Gm14648 Gm1818 Gm19065 Gm20518 Gm21972 Gm3252 Gm3373 Gm5796 Gna12 Gstm1 Gstm7 Gvin2 H1f3 H1f4 H2bc18 Hbb-bt Hcn2 Hecw1 Igfbp6 Ighm Igsf21 Igsf9b Isyna1 Itprid1
Jdp2 Jup Kcnc4 Kcnh5 Kcnj2 Kctd17 Kif5a Klf12 Lama4 Lamc2 Lgi2 Lgi3 Lingo2 Lrp3 Lzts1 Magi1 Map1lc3b Mef2c Meis2 Mgst3 Mif Mlip Mobp Mocos Mrpl38
Mag Myl12b Myoc Ncald Ndufs8 Necab1 Ngef Nlrp5-ps Nova1 Nrde2 Nrep Nudc Ogdhl Olfm2 Olig1 Opalin Pacsin3 Padi2 Pam Pcdh11x Pcdh15 Pitpnm3 Pkig Pla2g4b Plcxd2
Plekhh1 Plekhm2 Pllp Plppr3 Pnck Podxl2 Praf2 Mbp Prph Psd4 Ptchd4 Ptgds Ptger3 Ptgfr Puf60 Rab3b Ranbp3l Rap1gap Rell2 Retreg2 Rgs6 Rhobtb2 Rims3 Rnf114 Rnf180
RP23-325D10.3 RP24-201K16.2 Rpl14 Rpl18a Rpl19 Rpl27-ps3 Rpl37 Rpl38 Rpl39-ps1 Rpl6 Rpl8 Rplp0 Rps8 Rpsa Rtkn Rtl5 Rtl8b Rxfp1 Sardh Satb1 Satb2 Scara3 Scrn2 Sdc3 Sec14l3
Sema3a Septin4 Sgcz Sh3kbp1 Sh3tc2 Shd Shisa9 Slc25a18 Slc35a4 Slc6a13 Slc8a3 Smim45 Smox Sorcs1 Sox10 Spout1 Stmn1 Stub1 Sun2 Sv2c Syt5 Taldo1 Tbc1d30 Tcf20 Tenm3
Tiam2 Tmed2b Tmem255b Tmsb10 Tnni1 Tnnt2 Tom1 Tppp3 Trim66 Tshz2 Ttyh2 Tuba1b Tubb3 Uba52rt Ubc Uba52 Ubl7 Unc13c Vmac Vsnl1 Vwc2l Wfs1 Yif1b Zbtb47 Znrd2

Study: GSE84302
